# MGS738 Murine age12wk heart Desmin KO TNFa overexpression v control GSE56286

Organism: Mus musculus
Source: Enrichr library SysMyo Muscle Gene Sets
Set type: genes differentially expressed in disease samples or models against controls
Resource: http://sys-myo.rhcloud.com/

Down-regulated or lower (92):
- Pkia (protein kinase inhibitor, alpha)
- Mpeg1 (macrophage expressed gene 1)
- Mmp12 (matrix metallopeptidase 12)
- Hlf (HLF transcription factor, PAR bZIP family)
- Angpt1 (angiopoietin 1)
- Fn1 (fibronectin 1)
- Pdgfrb (platelet derived growth factor receptor, beta polypeptide)
- Acaa2 (acetyl-CoA acyltransferase 2)
- Rbfox1 (RNA binding protein, fox-1 homolog (C. elegans) 1)
- Postn (periostin, osteoblast specific factor)
- Rap1gap2 (RAP1 GTPase activating protein 2)
- Rmnd5a (required for meiotic nuclear division 5 homolog A)
- Alas2 (aminolevulinic acid synthase 2, erythroid)
- Myot (myotilin)
- Fasn (fatty acid synthase)
- Acta1 (actin alpha 1, skeletal muscle)
- Cd68 (CD68 antigen)
- Asb14 (ankyrin repeat and SOCS box-containing 14)
- Nudt4 (nudix hydrolase 4)
- Lrtm1 (leucine-rich repeats and transmembrane domains 1)
- Mef2c (myocyte enhancer factor 2C)
- Stom (stomatin)
- Il15 (interleukin 15)
- Arhgap20 (Rho GTPase activating protein 20)
- Cmya5 (cardiomyopathy associated 5)
- Hrc (histidine rich calcium binding protein)
- Cyp2e1 (cytochrome P450, family 2, subfamily e, polypeptide 1)
- C3 (complement component 3)
- Fmo1 (flavin containing monooxygenase 1)
- Pdpr (pyruvate dehydrogenase phosphatase regulatory subunit)
- Acp5 (acid phosphatase 5, tartrate resistant)
- Apbb1 (amyloid beta precursor protein binding family B member 1)
- Ushbp1 (USH1 protein network component harmonin binding protein 1)
- Adamts7 (ADAM metallopeptidase with thrombospondin type 1 motif 7)
- Mylk4 (myosin light chain kinase family, member 4)
- Itgb2 (integrin beta 2)
- Gpt (glutamic pyruvic transaminase, soluble)
- Zfp106 (zinc finger protein 106)
- Gstt1 (glutathione S-transferase, theta 1)
- Fmo2 (flavin containing monooxygenase 2)
- Ppm1k (protein phosphatase 1K (PP2C domain containing))
- Mndal (myeloid nuclear differentiation antigen like)
- AW112010 (expressed sequence AW112010)
- Actr3b (ARP3 actin-related protein 3B)
- Fitm1 (fat storage-inducing transmembrane protein 1)
- Efemp1 (epidermal growth factor-containing fibulin-like extracellular matrix protein 1)
- Adam8 (a disintegrin and metallopeptidase domain 8)
- C3ar1 (complement component 3a receptor 1)
- Hamp (hepcidin antimicrobial peptide)
- Podxl (podocalyxin-like)
- Psme1 (proteasome (prosome, macropain) activator subunit 1 (PA28 alpha))
- Pck1 (phosphoenolpyruvate carboxykinase 1, cytosolic)
- Itgax (integrin alpha X)
- Atp6v0d2 (ATPase, H+ transporting, lysosomal V0 subunit D2)
- Pik3ip1 (phosphoinositide-3-kinase interacting protein 1)
- Limch1 (LIM and calponin homology domains 1)
- Asb5 (ankyrin repeat and SOCs box-containing 5)
- Cyp4b1 (cytochrome P450, family 4, subfamily b, polypeptide 1)
- Pank1 (pantothenate kinase 1)
- Lonrf1 (LON peptidase N-terminal domain and ring finger 1)
- Pfkfb1 (6-phosphofructo-2-kinase/fructose-2,6-biphosphatase 1)
- Pttg1 (pituitary tumor-transforming gene 1)
- Slc2a4 (solute carrier family 2 (facilitated glucose transporter), member 4)
- Slc36a2 (solute carrier family 36 (proton/amino acid symporter), member 2)
- Plek (pleckstrin)
- Med18 (mediator complex subunit 18)
- Ucp1 (uncoupling protein 1 (mitochondrial, proton carrier))
- Dgat2 (diacylglycerol O-acyltransferase 2)
- Extl1 (exostosin-like glycosyltransferase 1)
- Nampt (nicotinamide phosphoribosyltransferase)
- Ces1d (carboxylesterase 1D)
- Timp4 (tissue inhibitor of metalloproteinase 4)
- Dele1 (DAP3 binding cell death enhancer 1)
- Pde7a (phosphodiesterase 7A)
- Cd200 (CD200 molecule)
- Fbp2 (fructose bisphosphatase 2)
- Efnb3 (ephrin B3)
- Bdh1 (3-hydroxybutyrate dehydrogenase, type 1)
- Anxa1 (annexin A1)
- Acacb (acetyl-Coenzyme A carboxylase beta)
- Ccrl2 (C-C motif chemokine receptor-like 2)
- Amy1 (amylase 1, salivary)
- Gpam (glycerol-3-phosphate acyltransferase, mitochondrial)
- Spp1 (secreted phosphoprotein 1)
- Rpl3l (ribosomal protein L3-like)
- Cldn5 (claudin 5)
- Bex1 (brain expressed X-linked 1)
- Tjp1 (tight junction protein 1)
- Casq1 (calsequestrin 1)
- Pik3r1 (phosphoinositide-3-kinase regulatory subunit 1)
- Ppp1r1b (protein phosphatase 1, regulatory inhibitor subunit 1B)
- Egln3 (egl-9 family hypoxia-inducible factor 3)

Study: GSE56286
